# CPC006 VCAP 6H-px12-30.0

Organism: Homo sapiens
Source: Enrichr library LINCS L1000 Chem Pert
Set type: genes differentially expressed after treatment with a drug or compound
Resource: https://clue.io/

Up-regulated or higher (271):
CUL5, EPB41L3, ESR1, AGRN, UBE2C, HPCAL1, DYRK2, AURKA, APOOL, ADH5, HOMER2, CDK18, ITM2B, NPTX1, FAM30A, FMO2, NPHP4, DTNB, DCAF10, AASS, HACL2, ZNHIT6, DPT, C11orf71, GTF2E2,
CCR3, LOXL3, ITGB5, HCG4B, BNC1, HSPH1, PHGDH, AP5Z1, IFI44L, ZNF768, BCL10, CDKN1C, CNPPD1, PRDM2, MELK, GNA11, AKAP9, RNF39, KHSRP, ANO2, CT62, EDEM3, NOP14-AS1, DCAF11, TPI1,
FLJ42627, LAP3, ABCA5, DXO, PYGL, TADA3, ANXA11, WWOX, CDC40, MVB12B, ASPH, BET1, PTPRF, CCDC91, PAX8, RNF34, ATP2B2, NTHL1, RBFOX1, STX1A, DUSP22, CARMIL1, WASHC3, AKR1C1, ZNF783,
RAP1GAP, NR0B2, CERS4, PRDX1, EGF, EIF3B, SYK, KDM4C, PCM1, RASGRF1, CD8B, PNP, ARHGEF3, BBS9, HSP90B1, ABCD3, KIF18B, ATXN2L, HNF4G, PGGT1B, THRA, APPBP2, CEP57, CXCR6, ITCH,
IL15, AQP1, AMZ2, ARHGAP35, DBH, HERC6, EPAS1, ABCA6, GSTA3, NEU2, BCKDK, RNGTT, NTRK2, EIF4E, C2CD5, ITGB4, AP2S1, ATXN10, ZWILCH, ARTN, GABRA4, PRPF18, NUPR1, WSB1, TAF1A,
CBLL1, TAF4, PNOC, FOXC2, EI24, RAD50, ECPAS, ZXDC, TRPM3, TMEM223, ANO1, FOXI1, PYY, STAC, MRPL20, ARMC6, CYLD, BRWD1, SPAG7, PPP1R7, CD47, COMT, OGT, CCDC59, FAS,
CCR1, CTF1, ADD3, ATP2B3, TWF2, SMYD3, HEXB, KCNJ12, LHCGR, ACAD8, APOE, CD244, CAPRIN1, ELAVL4, GLE1, ADAMTS8, CNOT8, ADCK2, GTF2H2B, ALDOB, AKR1C3, CEBPD, ZWINT, FZD1, ARHGEF4,
PRCP, ART1, OAS1, DSN1, PKIG, IL27RA, CYP2U1, PAX4, ATP2C1, NR4A2, LCN2, DCTN5, ATP5MJ, CEP104, CNOT3, HEMK1, PTK2B, XBP1, CA4, CLCNKB, MRPL24, FGF14, AOC2, MAB21L1, NPRL3,
ATP5F1D, NOX4, PTMA, DCUN1D4, RASA1, GAPDH, BTN3A3, ARHGAP12, CLEC10A, TANK, ABLIM1, TSC22D3, AICDA, INSL6, AGO2, LDLRAP1, HFE, HADHA, SQOR, POLR1C, AMPH, NHLRC2, BICRA, EN1, CBX3,
BCL2L13, BID, FBXL12, NPTN, OAT, ACRV1, CALU, DICER1, IFNA2, AP2B1, EPRS1, INVS, CYTH1, FGF5, CDC27, RFC2, LYRM1, RAD51C, MAP4K5, ARHGAP33, ANP32A, HMGN3, KCND3, CD84, CDC20,
ARID5B, NALF2, ANKRA2, CD69, ITPR1, MMP16, SLC27A3, NR0B1, AZIN1, ENTPD4, CLDND1, NRSN2, FAM50A, DBP, ALDH18A1, LONRF3, NFKBIA, GNRHR, ATF2, DHRS7, IL17RC

Down-regulated or lower (105):
- ABCD1 (ATP binding cassette subfamily D member 1)
- ACOX1 (acyl-CoA oxidase 1)
- ACSBG1 (acyl-CoA synthetase bubblegum family member 1)
- ACTB (actin beta)
- ADAM5 (ADAM metallopeptidase domain 5 (pseudogene))
- ADAMTS2 (ADAM metallopeptidase with thrombospondin type 1 motif 2)
- AHNAK (AHNAK nucleoprotein)
- ALAD (aminolevulinate dehydratase)
- ANKHD1 (ankyrin repeat and KH domain containing 1)
- AP1S2 (adaptor related protein complex 1 subunit sigma 2)
- APPBP2 (amyloid beta precursor protein binding protein 2)
- ARFGEF1 (ARF guanine nucleotide exchange factor 1)
- ARHGAP25 (Rho GTPase activating protein 25)
- ARHGAP28 (Rho GTPase activating protein 28)
- ATP5PD (ATP synthase peripheral stalk subunit d)
- ATP6V0A2 (ATPase H+ transporting V0 subunit a2)
- ATP8B2 (ATPase phospholipid transporting 8B2)
- B3GALT1 (beta-1,3-galactosyltransferase 1)
- B4GALT7 (beta-1,4-galactosyltransferase 7)
- BAHCC1 (BAH domain and coiled-coil containing 1)
- BAX (BCL2 associated X, apoptosis regulator)
- BCL6 (BCL6 transcription repressor)
- CACNB1 (calcium voltage-gated channel auxiliary subunit beta 1)
- CAMSAP2 (calmodulin regulated spectrin associated protein family member 2)
- CANX (calnexin)
- CBX8 (chromobox 8)
- CCDC33 (coiled-coil domain containing 33)
- CDC42 (cell division cycle 42)
- CENPE (centromere protein E)
- CEP135 (centrosomal protein 135)
- CES3 (carboxylesterase 3)
- CLEC1B (C-type lectin domain family 1 member B)
- CNTLN (centlein)
- COA1 (cytochrome c oxidase assembly factor 1)
- COASY (Coenzyme A synthase)
- COL19A1 (collagen type XIX alpha 1 chain)
- COPB2 (coat protein complex I subunit beta 2)
- CREBZF (CREB/ATF bZIP transcription factor)
- CRIM1 (cysteine rich transmembrane BMP regulator 1)
- CSNK2A1 (casein kinase 2 alpha 1)
- CTNNA1 (catenin alpha 1)
- DCAKD (dephospho-CoA kinase domain containing)
- DDB2 (damage specific DNA binding protein 2)
- DDR1 (discoidin domain receptor tyrosine kinase 1)
- DENR (density regulated re-initiation and release factor)
- DHRS11 (dehydrogenase/reductase 11)
- DLGAP1 (DLG associated protein 1)
- DNAH3 (dynein axonemal heavy chain 3)
- DUSP3 (dual specificity phosphatase 3)
- ELAVL1 (ELAV like RNA binding protein 1)
- ELF5 (E74 like ETS transcription factor 5)
- ELOVL1 (ELOVL fatty acid elongase 1)
- EPS8L1 (EPS8 signaling adaptor L1)
- ERG28 (ergosterol biosynthesis 28 homolog)
- EXOSC4 (exosome component 4)
- EXTL3 (exostosin like glycosyltransferase 3)
- FAM120C (family with sequence similarity 120 member C)
- FBXO11 (F-box protein 11)
- FERMT2 (FERM domain containing kindlin 2)
- FKBP4 (FKBP prolyl isomerase 4)
- FRAT2 (FRAT regulator of Wnt signaling pathway 2)
- FTSJ1 (FtsJ RNA 2'-O-methyltransferase 1)
- FZR1 (fizzy and cell division cycle 20 related 1)
- GABRG2 (gamma-aminobutyric acid type A receptor subunit gamma2)
- GCAT (glycine C-acetyltransferase)
- GMIP (GEM interacting protein)
- GMPR2 (guanosine monophosphate reductase 2)
- GNB3 (G protein subunit beta 3)
- GNPDA1 (glucosamine-6-phosphate deaminase 1)
- GPLD1 (glycosylphosphatidylinositol specific phospholipase D1)
- GPRC5B (G protein-coupled receptor class C group 5 member B)
- GUCY1B2 (guanylate cyclase 1 soluble subunit beta 2 (pseudogene))
- HGFAC (HGF activator)
- HNRNPH2 (heterogeneous nuclear ribonucleoprotein H2)
- HSPG2 (heparan sulfate proteoglycan 2)
- HUS1 (HUS1 checkpoint clamp component)
- IDH2 (isocitrate dehydrogenase (NADP(+)) 2)
- IFT74 (intraflagellar transport 74)
- LINC00652 (long independently transcribed non-coding RNA 652)
- LMX1B (LIM homeobox transcription factor 1 beta)
- LPGAT1 (lysophosphatidylglycerol acyltransferase 1)
- LRIT1 (leucine rich repeat, Ig-like and transmembrane domains 1)
- LSR (lipolysis stimulated lipoprotein receptor)
- MINDY1 (MINDY lysine 48 deubiquitinase 1)
- MTERF3 (mitochondrial transcription termination factor 3)
- MYL9 (myosin light chain 9)
- MYLK (myosin light chain kinase)
- NGRN (neugrin, neurite outgrowth associated)
- NMRK1 (nicotinamide riboside kinase 1)
- NNT (nicotinamide nucleotide transhydrogenase)
- NPAS2 (neuronal PAS domain protein 2)
- NPC1 (NPC intracellular cholesterol transporter 1)
- OXA1L (OXA1L mitochondrial inner membrane insertase)
- PGCKA1 (PDCD10 and GCKIII kinases associated 1)
- PMAIP1 (phorbol-12-myristate-13-acetate-induced protein 1)
- PPP1R17 (protein phosphatase 1 regulatory subunit 17)
- SATB1 (SATB homeobox 1)
- SMNDC1 (survival motor neuron domain containing 1)
- SNTB2 (syntrophin beta 2)
- STAT5B (signal transducer and activator of transcription 5B)
- SYPL1 (synaptophysin like 1)
- TAF6 (TATA-box binding protein associated factor 6)
- VAT1 (vesicle amine transport 1)
- VIPAS39 (VPS33B interacting protein, apical-basolateral polarity regulator, spe-39 homolog)
- WASF3 (WASP family member 3)
